# AIFM1

Organism: Homo sapiens
Source: Harmonizome dataset LINCS L1000 CMAP CRISPR Knockout Consensus Signatures
Set type: gene perturbation
Association: gene-gene associations by differential expression of gene A following perturbation of gene B
Measurement: gene expression by L1000 assay

apoptosis-inducing factor, mitochondrion-associated, 1. This gene encodes a flavoprotein essential for nuclear disassembly in apoptotic cells, and it is found in the mitochondrial intermembrane space in healthy cells. Induction of apoptosis results in the translocation of this protein to the nucleus where it affects chromosome condensation and fragmentation. In addition, this gene product induces mitochondria to release the apoptogenic proteins cytochrome c and caspase-9. Mutations in this gene cause combined oxidative phosphorylation deficiency 6, which results in a severe mitochondrial encephalomyopathy. Alternative splicing results in multiple transcript variants. A related pseudogene has been identified on chromosome 10. [provided by RefSeq, May 2010] (NCBI Entrez Gene Database, 9131)

Increased expression (249):
CXCL9, KIF20A, SLC6A8, NMU, SLC3A1, MYBL1, CEP55, SERPINE2, DCXR, LGALS2, RNF130, LMNB1, NUSAP1, IMPA2, H1-10, VNN1, COL6A2, CCNA2, LGALS13, GNAQ, FGFR3, PRKCA, KIF14, GATM, ADD3,
MEIS2, KIF11, OIP5, LYZ, SPC25, KIF23, ICMT, DPYD, GTSE1, H2AZ2, PTGER4, DGKZ, NHERF1, NHS, RASGRP1, ALDOB, AK4, GSTM3, ATP11B, CCL19, IL7R, FBP1, PFKL, SYNE2, CA2,
WFDC1, C7, FXYD2, ARHGAP32, PRKAR2B, HOXC6, MMP12, MAOB, SLC37A4, HLTF, TFDP1, DBF4, LTA4H, SUPV3L1, ANP32E, MKI67, SLC47A1, ACO1, DHFR, FOXM1, UBE2S, SERPINA1, HIPK1, NQO2, NEK2,
IL2RG, CD2, NCAPD2, NCAPG2, SEPHS1, VCAM1, CHEK1, ANXA10, AXL, BIRC5, DEPDC1, IGFBP2, COL15A1, SCD, PSIP1, TMEM38B, UNG, BIRC3, DLGAP5, SPAG5, DCK, CDC20, ARL6IP1, NSD2, CRYBG1,
RXRA, WT1, PER3, SLC4A4, P3H2, TMT1A, KYNU, MAL, GSTA1, LIG1, GANAB, TBL1X, PRKDC, OLFM4, PITX1, ANPEP, LOXL1, EIF5, NR2F1, CA9, ADGRG6, ADAMDEC1, SRD5A1, CHPT1, FDX1,
P2RY13, MAGEA3, COL6A1, CPVL, ATAD2, NIPSNAP2, HSDL2, H2AX, SORL1, SLC16A1, CDCA3, CDC42BPB, ARNT2, EPHX1, RANBP1, RIPK4, CHIT1, ATP1A1, ADCY3, KHK, HSD11B1, CPSF1, ALB, CHKB, CCNE2,
ADAM28, RAI14, LTBP2, PDZK1, RIDA, BCL11B, PSPH, TMPO, TMSB15A, TNS3, FBXW2, PEG10, FASN, CCL5, ENO2, LMNB2, CYP4F3, SRM, NDC80, ANO1, GUCY2C, ALDH5A1, TRIM28, KIF4A, KIF18B,
EPAS1, LY75, CDC42EP3, PBLD, SDF4, CSRP3, STAT1, PRKCB, GLUD1, CXCL10, HNRNPH3, GAS1, DIP2C, SHCBP1, JCHAIN, SLC25A1, PCYOX1, PARPBP, SMCO4, TYRO3, PBK, OAZ2, TTC3, FHOD3, SUSD4,
HMGB1, MTARC2, PLEKHA1, YKT6, TMEM158, PDZD8, ASPM, KCNN4, KIF18A, MDFIC, AOC1, SDC1, AKR7A3, PBX1, PSAT1, RNF128, RXYLT1, IPO5, CD40, ZMYM3, CS, NSMCE4A, HPGD, HMMR, NOL9,
ALDH6A1, IVNS1ABP, ASF1B, DDAH1, ID1, TMEM45A, EHHADH, TBC1D31, DHRS2, TMEM164, SLC39A14, ACOT7, COL5A1, CCNB1, MRPL36, ABCC3, CKAP2, SRRM1, INSIG1, PRPF4, BUB1, CCNI, DDX50, CES1

Decreased expression (250):
TXNDC9, CXCL14, TENT5A, PYCARD, S100P, GRIA2, HSPA1A, RTN2, VAMP8, SELENOP, PCNA, SNAP25, DCLK1, TM4SF1, CDKN1A, GPRC5A, ISG15, IFI27, TCIM, CXCL8, ISG20, GADD45A, APOD, LTF, LXN,
SYT1, PCSK1, MAP7, MX1, CFB, ASCL1, HMOX1, GLRX, AKAP12, AGR2, RPS27L, IER5, TIMM9, TIMP4, ATF3, MSMB, DNAJB1, SCGB2A2, CD36, MMP1, NEU1, STK10, SAT1, SCUBE2, NRCAM,
CRYAB, EMP1, MT1E, GULP1, STMN2, PTPRN2, PFDN4, ARMCX2, FGF13, TGFBI, FIS1, DUSP5, JAG1, NPIPB3, HSPA6, EFNA1, ARMCX1, HIGD1A, CHGB, RNASE1, TIPARP, PMAIP1, KIAA0040, SCGB1D2, DACH1,
LYRM4, E2F2, IFITM1, AMDHD2, HEBP2, S100A11, CCND2, CD320, RAMP1, SP100, P4HA2, TRIM22, KLF6, TCTA, LAPTM5, OXTR, ATP6V1G1, IL6, CHI3L2, USP6NL, NEFH, CGA, CLEC3B, GBA1LP, VGLL4,
CRABP2, OSBPL10, DYNLT1, ANXA2, RFTN1, KHDRBS3, AGTR1, TXNL1, DDIT3, NEAT1, BEX4, FAR2, YPEL5, TUBB2B, PXDC1, GPX7, FAM30A, QPRT, CXCL2, MAPKAPK2, TPPP3, EGR3, PPP1R15A, GNAS, PLIN2,
CRABP1, MIR22HG, PELI1, DNAJB9, MAP1LC3B, CTSG, SAMD4A, LYVE1, ANGPT2, RET, CD163, ECM1, DDX11, ZIC1, ATP6V1F, MAST4, PLA2G2A, MAP9, PRDX2, NNMT, STX3, MAP4K4, SIK1, TRIAP1, CHGA,
SCRG1, MVP, IRF6, HDAC9, NPC1, GOLT1B, LAMTOR3, STK26, MFAP5, IGF1R, SCAND1, NUDT9, TIMP1, SWAP70, SNRPG, DTNA, ADM, ZMAT3, HOPX, MMP19, IFI35, WSB1, SERPINA3, NME5, AFF1,
ADGRL4, UBE2L6, COX7A2, RETREG1, IFIT2, BTG1, TSPAN13, MDM2, PSMA6, NDUFA7, OASL, HSBP1, AEN, ZFP36, RIN2, HSPB1, PLPPR4, NDUFB3, FABP4, CLDN7, RASGRP3, SGCG, ZFP36L2, RRAGC, MAF,
ADAMTS5, PLA2G4C, PIN1, A2M, PDGFD, JMJD1C, ANGPTL4, DSP, SP110, ANXA2P2, LUM, MOSPD1, COX5B, FXYD3, CALCRL, ORAI3, GSTO1, CDC42, TRIB3, LAMC2, CHMP5, IRF7, GMFG, LGALS3, CHRNA1,
CPB1, PTRH2, TEX10, TNFAIP3, CHAC1, ABCA1, LGALS1, PDLIM1, ENOPH1, FBXO2, FAM107A, ATP6V0E1, SERPINF1, HBP1, TFPI2, TSPAN1, COBL, ZNF277, PHF11, ACP5, CALCA, MT1M, FRZB, SCGB1A1, FXR1

Link: https://ncbi.nlm.nih.gov/gene/9131
